Gene list: Twist1 OE mouse GSE50002 sample 3025
Species: Mus musculus
Database: Enrichr library Gene Perturbations from GEO
Study: GSE50002
Set type: genes differentially expressed after knockdown, knockout, mutation or overexpression of the named gene
Resource: http://www.ncbi.nlm.nih.gov/geo/

Up-regulated or higher (264):
1700067P10Rik, 3830403N18Rik, 4930433I11Rik, 4930433N12Rik, 4931406H21Rik, A530064D06RIK, AA986860, Abca1, Adam22, Adam8, Adgra1, Adgrf4, Aldh1a3, Anapc15, Angptl2, Anpep, Anxa8, Arap2, Arhgef10, Art2b, Dok1, Asap2, Asb17, AY512931, BC027231,
Bcat1, Bcl3, Bcl6, Borcs7, Bscl2, Camk2n2, Capg, Ccdc124, Ccdc32, Cd14, Cd24a, Cdcp3, Cftr, Chic1, Chst11, Clcf1, Cldn1, Cldn34b3, Col12a1, Coq3, Cps1, Crtap, Cttn, Cxcl1, Cxcl10,
Cxcl15, Cxcl2, Cxcl5, Cpn1, Cyp1b1, Dennd1a, Dhcr7, Dnm3os, Dock8, Dpep1, Dthd1, E330037G11Rik, Ecm1, Elfn1, Elmod1, Elmod2, Emc8, Endod1, Ets2, Fbln2, Fbxo45, Fez2, Flnb, Fmnl3, Fnta,
Foxred1, Fxyd5, Ggct, Gja1, Gm4884, Gm5592, Gm6498, Gml, Gnb4, Gnpda2, Gpd1, Gpr21, Gprasp2, Gpx1, Gusb, H1f1, H2-M1, H2-M9, H2ac4, Havcr2, Hip1, Hmox1, Hoxc5, Hoxc8, Hoxc9,
Ido1, Ifna13, Ighg3, Igsf11, Il33, Inhba, Irf1, Itga5, Itih2, Jak2, Kalrn, Klf10, Klra4, Krt13, Krt14, Krt15, Krt17, Krt19, Krt23, Krt6a, Krt78, Krtap31-2, Krtap4-1, Lce3a, Lgr6,
Lhpp, Lipo1, LOC100505155, Loxl3, Lrrc8d, Ly96, Mab21l4, Mageb4, Map2k3, Mcur1, Megf10, Mgp, Mir100, Mir133a-1, Mir15b, Mir182, Mir27a, Mir28a, Mir505, Mir694, Mlf1, Mnd1, Mrtfa, Msmo1, Muc21,
Mup5, Mustn1, Myoc, Myocd, Naa60, Nebl, Nfkbia, Nfkbiz, Npnt, Npy, Nrg3, Nsun3, Nudt10, Nudt11, Or10q1, Or4c127, Or4f61, Or51a25, Or5ar1, Or5b116, Or7g29, Or8h8, Or8k30, Or8k32, Otud4,
P4ha3, Padi1, Pfkfb2, Phf11a, Phlda1, Phldb2, Phxr4, Pim1, Pls3, Pmp2, Poc1b, Poglut1, Polq, Ppbp, Prkg2, Ptgs2, Rab15, Rab27b, Ranbp17, Rangrf, Rassf8, Rgs20, Rhno1, Cck, Rny1,
Rsl1, Rtkn2, Rtn4ip1, Rufy4, S100a16, S100a7a, Sardh, Sbsn, Scamp5, Scgb1a1, Sdc3, Sell, Serpinb9e, Serpinb9g, Spp1, Sh2b2, Slc15a3, Slc35e1, Slc7a11, Smad7, Smarcd3, Snora16a, Snora31, Snora33, Snora44,
Snora73b, Snora75, Snord118, Snord35b, Snord37, Snord61, Snord73b, Snx7, Srl, Stat1, Steap3, Steap4, Sting1, Sulf2, Tcl1b2, Tex24, Tfpi, Timp1, Tmem100, Tmem38b, Tmem40, Tnfaip3, Tnfrsf23, Tnnt2, Tom1,
Trdv2-2, Tuba3b, Ube3d, Usp12, Usp16, Vdr, Vill, Vmn1r87, Vmn2r79, Xlr, Zdhhc23, Zfp469, Zfp69, Zfp882

Down-regulated or lower (336):
Zfp395, Lbp, Usp11, Tcp11l2, Nqo2, Cldn9, Sgtb, Igfbp5, Hif3a, Pgpep1, Sfxn3, Capn5, Lgals3bp, Ero1a, Rgs11, Large2, Lbh, Fads3, Aldh1a7, AU015836, Pwwp3b, Oas1b, Fmo1, C1rb, Lgi3,
Rhob, Bex2, Tspan15, Cypt2, Oas1a, Gbp7, Dmpk, Ifit3b, Gdpd1, Ypel3, Ugcg, Apof, Ifitm3, Arhgef12, Adra1b, Lcn2, Antxr1, Gm12888, Ccpg1, Atp6ap2, Ptgs1, Fah, Or5ap2, Zfp935, Gm13375,
Tnfsf10, Cdhr2, Ciart, Pfkp, Rras, Sp140l2, Ifi27, Creg1, Trp53inp2, Ddit4, Scarna17, Clybl, Kdm7a, Zbtb26, Adamts9, Nmb, Usp2, Ndrg2, Mcam, Dusp6, Gpa33, Cdc42ep5, Depp1, Tgtp1, Rorc,
Tcta, Fam117b, Map3k14, St18, Pdk1, Klf15, Cmbl, Jup, Kctd12b, Or1j15, Rnf24, Zfyve21, Retsat, Cox20, Hba-a1, Pcolce, Hexim1, Mapk12, Ffar4, Adh7, Sesn1, Nck2, Ifit1, Gpnmb, Oas1c,
Prmt2ip, Castor2, Otud1, Tcp11x2, Rtp4, Gramd1b, Bnip3, Tnxb, Smpd1, Pramel17, Stard5, Fgfr2, Aldh3a2, Irgm2, Tspan1, Lpin1, Btg2, Mir26a-2, Cx3cl1, Ctsl, Gchfr, Pdcd4, F2rl1, Pfkfb3, Slc6a9,
Or6d15, Tmem176a, Rab3il1, Akap7, Ces1b, Sqor, Galm, Serpinf1, Fbxl20, Btbd2, Ifi205, Plod2, Pgm2, Rian, Mr1, Maff, Tmem132c, Lgr4, Bbs4, Magi2, Tapbp, Gsta4, Slc2a5, Gpr75, Zcchc24,
Or10a49, Rab17, Tmem170b, Mga, Oasl2, Tprn, Adhfe1, Prss8, P4ha2, Cyp2d10, Rnf5, Selenbp1, Cripto, Pcx, Tle4, Tagln, Pdgfra, Aldh2, Reep6, Insr, Lix1l, Ifngr2, Rigi, Txndc16, BC005685,
S1pr2, Gstm1, Xbp1, Etl4, Stra6, Prxl2c, Sgcb, Nr4a1, Idua, Ovgp1, Trp53inp1, Vwa5a, Mcee, Eda2r, Tas2r143, Itm2b, Bnip3l, Olfr908, Prkar2b, Abcd1, Gadd45a, Asl, Dusp10, Tcim, Fmo3,
H1f0, Gch1, Khk, Serinc5, Apobec1, Ceacam1, Apol9b, Ctso, Gstm2, Cdkn1a, Selenbp2, Rbp2, Il1rl1, Pkp2, Gpt2, Cpm, Man2a2, Mmp19, Parp14, Zfp608, Egr2, Vat1, Ccn1, Ifit2, Rnf213,
Porcn, Spon1, Tmx4, Tmem176b, Prrg4, Prokr1, Mme, Sft2d2, Cavin2, Slc17a5, Fgfrl1, Arhgap29, Pdk2, Psmb8, Dyrk1b, Usp18, Fgb, Ypel2, Kif5c, Or8b53, Crebrf, Sult1e1, Gstm7, Dennd5a, Nectin2,
Chrdl2, Spty2d1, Pjvk, Arhgef25, Zfyve1, Cth, Ifi27l2a, Tcn2, Tpm2, Rora, Casp12, Egr1, Helz2, Gdpd3, Gbp3, Tex36, Crxos, Selenon, Gbp2, Ankrd1, Ptges, Itm2c, Fbxo21, Rab6b, C730037M02Rik,
Mir669a-2, Rbm38, Tlr3, H2ac6, Cyp39a1, Jmy, Jun, Nedd9, Ifit3, Zfp36l1, Abhd4, Erbb3, Trim14, Lgmn, Cldn10, Ogn, Gaa, Krt7, Kcnip3, Scnn1a, Rnd3, Tubb2b, Fkbp14, Atf3, Rbm43,
Mblac2, Upk3bl, Orai3, Bpifa5, Nnmt, Rassf4, Sorbs3, Rapgefl1, Slc7a7, Dgka, Abca2, Zfp1006, Cyp2b10, Map2, Ccl9, Dhtkd1, Ddr2, Oas2, Myo5c, Il6st, Loxl2, Hamp, Hsd17b10, Catsperd, Dusp1,
Rasd1, Slc8b1, Arhgdig, Angptl7, Calcoco1, Ccnb3, Pate11, Or2y7, Gsap, Gata6, Gm2011
